Set: CPC006 HT29 24H-as605240-10.0
Species: Homo sapiens
Database: Enrichr library LINCS L1000 Chem Pert
Set type: genes differentially expressed after treatment with a drug or compound
Resource: https://clue.io/

Up-regulated or higher (125):
EXD3, CALD1, GET3, ADGRG1, ATP6V0E1, DYNC1LI2, MPC2, PKP3, INPP5D, RASGRP2, EPRS1, BAIAP3, MAPKBP1, PARD3, CA14, TCTA, CCND2, PROM1, DUSP22, CRH, ABI2, ULK2, DSTNP2, TRIM13, MSX1,
CRYZ, BIN3, MAP3K11, CCNA2, TAF1A, NPAS1, DENND5B, NTRK2, ING1, TM4SF1, LHCGR, DST, EDA, ESM1, FUBP1, TDRD3, EFCAB11, DNAH6, TAX1BP1, ALDH6A1, EBP, LIG3, NEU2, CD4, CBLL1,
SORBS3, BRD3OS, IDUA, INF2, ADCY3, CTRB2, EPAS1, NR2E1, ETV2, QKI, ABCB4, PTK2B, RTN3, ITGA2, HK1, CALCRL, CCKBR, IL17RC, INPP5B, CCNL2, DDB2, EI24, ALDH1L1, FZD9, CUL9,
DCAF11, COMMD4, ADH5, NR0B1, ACO2, CRKL, HESX1, CGA, NSUN5, CDKN2A, NR0B2, ARG1, CYP2E1, CNDP2, SYNE2, GNAO1, LMO4, TCP11L1, DTL, FERMT2, GNL3L, BEX4, CAPN9, CAPN10, NHLRC2,
FGA, KCND2, RAD50, INTS9, HUS1, CDC5L, CCHCR1, NR2F6, CLEC4A, ADSL, ACKR4, EIF1AX, HIGD1B, AKTIP, DPM3, PTPRC, LRCH1, SPAG7, CYP1A2, FAM53C, HCCS, BMAL1, ACTG1, HIGD2A, H3C3

Down-regulated or lower (265):
ABHD2, ABLIM1, ACTA1, ACTB, ADAM5, ADCY1, ADRB2, AGFG1, AGFG2, AIF1, AIP, AKR7A3, ALAD, ALOX12, ALOX12B, ALX3, AMACR, AMH, ANKHD1, ANKLE2, ANKRD36BP2, ANPEP, ANXA11, ANXA3, ANXA5,
APAF1, APP, APPBP2, ARF1, ARHGAP25, ARHGAP26, ARHGEF40, ARID5A, ARIH2, ARL1, ARMC8, ARSB, ARSJ, ASB1, ASNS, ASRGL1, ASXL1, ATG2B, ATP2A3, ATP2B1, ATP5F1C, ATP5MJ, ATP8B4, AURKA, BACH1,
BCL6, BDH2, BHLHE40, BLCAP, BMP1, BMP5, BPI, BRD3, BZW1, C7, CA4, CA5B, CABIN1, CARMIL1, CCDC85B, CCL5, CCNP, CCPG1, CD47, CD86, CDC16, CDC40, CDC42EP2, CDH18, CDHR1,
CDKL5, CDYL, CENPA, CENPC, CEP290, CEP83, CES3, CETP, CHD8, CHD9, CHI3L2, CHMP6, CHRNA4, CLCA2, CLDN11, CLDN9, CLIC3, CLPTM1, CNIH1, CNTRL, COA1, COBLL1, COL4A6, COL5A1, COX5B,
CR2, CRYAB, CSRNP2, CSRP2, CTTN, CYP2C9, CYP2D6, CYP3A43, DAXX, DBN1, DCAKD, DDIT4, DDR2, DDX19A, DEGS1, DEPDC5, DGKA, DLGAP1, DNAL4, DNTTIP2, DOC2B, DOT1L, DPP6, DTNA, DTNB,
DUSP3, DVL1, EDA, EED, EFHC1, EFNB1, EGFR, EHBP1, EHMT1, EIF4EBP1, ELF5, ELMO1, EML3, EPHA4, EPO, EPS8L2, ERAL1, ERLIN1, ESRRA, ETV4, EXOC7, EXOSC4, FADS3, FAM149B1, FAM153A,
FAM215A, FBXO9, FER1L4, FERMT2, FGF18, FGFR2, FIRRM, FLNB, FOLH1, FOXO1, FPGT, FRAT1, FRAT2, FUBP1, FUS, FXYD3, GABPB1, GABRA4, GABRA5, GABRG2, GAD1, GART, GAS7, GDF2, GFI1B,
GGTLC2, GIP, GLP2R, GMIP, GNAS, GNB3, GNPDA1, GORASP2, GPATCH3, GPX7, GRAMD4, GRM2, GTF2A1, GTF3C2, GTPBP4, GUCY1A2, GZMA, H2AC4, H2AC6, H2AC8, H2BC9, HAL, HAMP, HCN2, HDAC6,
HGF, HGFAC, HLA-B, HLTF, HMGCS1, HNRNPH2, HROB, HSF1, IKBKB, IKBKE, IL1B, IMPG1, JMJD6, KIF14, KLF3-AS1, KYAT3, LAGE3, LINC00652, LINC01565, LPGAT1, LSR, MSH6, MYL9, NCK2, NELFB,
NENF, NIPSNAP1, NPC1, NUP133, PAICS, PCMT1, PDLIM1, PIP4K2B, PRKACA, PRKCD, PSME2, PTPRC, RB1, RBM15B, RBM6, RPN1, RRP8, SACK1E, SH3BP5, SINHCAF, SLC37A4, SMNDC1, SNCA, SNHG32, SPDL1,
STAT5B, STMN1, TENT5A, TFDP1, THAP11, TIMM17B, TNIP1, TRAM2, TXNL4B, UBE3B, UBE3C, URI1, WASF3, YRDC, ZC2HC1C
